Organism: Homo sapiens
Source: Enrichr library L1000 Kinase and GPCR Perturbations
Set type: genes differentially expressed after knockdown, knockout, mutation or overexpression of the named gene
Resource: https://clue.io/

Up-regulated or higher (300):
ABHD6, ACOXL, ACP1, ACTA2, ACTL7B, ADAM15, ADAM7, ADAMTS12, ADAMTS3, ADRA1A, ADRA1B, ADTRP, AIRIM, ANKRD53, ANTKMT, APOC4, AREG, ARMC9, ARRB2, ASF1B, ASMT, ATP1B4, ATP2B3, ATP6V1F, BPESC1,
BPNT1, BTF3P11, BUB1B, C3orf36, CACNA1C, CADPS, CAMK1G, CAPN11, CAPN5, CBX4, CCAR2, CCDC144A, CCNJL, CD163, CD72, CDH12, CDK5, CDT1, CDX4, CELA2B, CEP135, CFAP43, CFAP46, CHI3L2, CHRM4,
CLXN, CMKLR2, CNN1, CNOT4, CRYAA, CRYGD, CSNK2A1, CSPG4, CYP2A7P1, DBF4B, DENND3, DGCR5, DGCR6L, DGKQ, DOCK6, DRD1, DRD3, E2F8, EDN3, EFR3A, EIF5B, ELAVL3, ENTPD7, EPS15L1, EXOSC1,
EXOSC5, F2RL3, FAM182A, FAM224A, FBXL12, FBXO3, FBXW10B, FCAR, FES, FGF12, FLJ11292, FLJ11710, FOXD3, FOXL1, FSCN2, GH2, GIMAP4, GIPR, GIT2, GNPDA1, GOLGA6A, GOLGA8G, GPR135, GPR157, GPR68,
GRIN2C, GSC2, GTPBP1, GTPBP4, GUCA1A, GUCY2F, H2BC13, H3C11, H3C7, H4C13, H4C7, H6PD, HAMP, HBD, HBP1, HCN4, HDAC3, HES2, HEXA-AS1, HNRNPR, HOXA3, ID2B, IFITM3, IGSF9B, IL12B,
INSL6, IQSEC3, ITGA9, ITGB1, JAK3, KCNJ13, KCNK13, KCNQ2, KEAP1, KIAA1549L, KIF25-AS1, KIF3A, KLF17P1, KLHL35, KNL1, KRT35, KRT37, KRTAP1-3, KRTAP4-7, LAMA1, LAMB4, LLPH, LOC100131298, LOC100507397, LRP2BP,
LRRN2, LY6G6E, MAGEA6, MAGEB3, MAML3, MAPK4, MATN3, METTL25B, MIP, MMP25, MMP3, MORF4L1, MTFR1, MTMR3, MTRF1L, MUC7, MYH11, MYO7B, MYT1L, NACA, NCKIPSD, NDUFB8, NEU2, NOX3, NPHP1,
NPPC, NPY4R, NR2F6, NR5A1, NRDE2, NTRK2, NTSR2, NUFIP1, OPN1SW, OPRM1, OR11A1, OR1D2, OR1F2P, OR2B6, OR3A2, OR3A3, OR6A2, ORM1, P2RX3, PCDH11X, PCDH11Y, PCDHA10, PDAP1, PDGFB, PDHX,
PDK3, PHC3, PHEX, PIK3R3, PMCHL1, PMS2P4, POU2F1, PPIAL4A, PPP4R4, PRDM9, PRKCG, PRKG1, PSMD8, PTPN21, PTTG2, PYY, QKI, QRICH1, RAP1GAP, RAP2B, RARS2, REPS1, RFC1, RGS7, RHBDL1,
RIMS2, RLBP1, RMND5A, RPIA, RPS3A, RPUSD2, RUNDC3A, S1PR5, SAG, SARDH, SART3, SBF1, SCN11A, SEC24D, SETDB1, SHARPIN, SIGLEC8, SLC4A10, SLC4A5, SLC6A7, SLC9A5, SLIT3, SMR3A, SNRNP200, SNRPB2,
SPACA1, SUPT5H, TAF1, TAF1A, TAF5L, TAS2R13, TCP1, TERT, TEX12, THPO, TIMM17A, TMEM144, TMEM151B, TMEM186, TMEM209, TMSB4Y, TNFRSF10D, TOR1AIP1, TREH, TRIM14, TRPV4, TTC23, TYMS, UBE2D3, URB2,
VEZT, WAC, WDR76, WFDC8, WNT8B, XRCC3, XYLB, ZBTB3, ZC3H15, ZCCHC10, ZCWPW1, ZFY, ZIC4, ZNF207, ZNF225, ZNF227, ZNF277, ZNF362, ZNF41, ZNF471, ZNF512B, ZNF551, ZNF768, ZNF79, ZNF8

Down-regulated or lower (300):
AADAC, AAGAB, AAR2, ABI1, ACTG1, AIRE, AKAP4, AKR1B10, ALS2CL, APOBEC1, AQP6, ARGLU1, ARHGAP10, ARHGAP17, ARHGEF10L, ARMCX6, ASB6, ATG13, ATP11A, ATP1B1, ATP2C1, BAP1, BIN1, BLVRA, BMP6,
CACNG4, CALCOCO2, CAMSAP1, CASKIN2, CCDC85C, CCNB1, CCNK, CDC27, CDH22, CDK2AP2, CEBPA, CENPO, CEP43, CES1P1, CFAP70, CHN2, CLEC16A, CLIP4, CLN5, CLTB, COL8A1, COQ3, COX16, COX4I1, CPNE7,
CRYGC, CSTF2, CTDSP1, CTRL, CUL9, CYB5R3, CYTH3, DALRD3, DCT, DDX41, DHDDS, DOCK1, DPH5, DPY19L1P1, DSTNP2, DUS2, DYNLL1, DYNLT1, EAF2, EGF, EIF2B1, EIF4E2, EMC1, ERG28, ERP44,
ESRRG, EXTL3, EYA3, FAM168A, FAM182B, FAM66D, FANCC, FANCI, FARS2, FBXL8, FGF3, FHL3, FLG, FLOT1, FSTL4, GALT, GAPDH, GINS3, GNB5, GOLGA5, GOLGA8H, GRAMD1B, GSTM1, GSTM2, HABP2,
HERC3, HIPK3, HMGN2, HNF1A, HOXD12, HS3ST1, ID2, IKZF3, IL9, JPT2, JRKL, KATNB1, KBTBD11, KCNA3, KCNJ1, KCNJ10, KIAA0586, KIF18A, KIF3C, KLHL22, KRTAP5-9, KXD1, LBX1, LHCGR, LMO1,
LMTK2, LMX1B, LOC100129250, LOC100129648, LONRF3, LOXL2, LRCH3, LRRC20, LTK, MANSC1, MAP3K6, MAP4, MAPKAP1, MBD5, MEA1, MEFV, MGST3, MLEC, MLYCD, MOSPD2, MPC1, MRPL4, MRPS16, MRPS18C, MVP,
MYCL, MYO5A, NDOR1, NDUFB7, NECAB3, NEK1, NKX2-5, NKX6-1, NPAS3, NPHS1, NPHS2, NUBP2, NUDCD3, NUP93, OGG1, OLFML2B, PACS1, PAOX, PAQR4, PCBP3, PDCD1, PDK1, PEG10, PFN2, PGGT1B,
PHF7, PHLDA2, PIDD1, PLCH1, PLPP1, PLXNA1, PMS2P2, POGLUT1, POLG, POLG2, POLL, POLR3G, POU6F1, PPIA, PPM1F, PPP2R5B, PPP3CB, PRCP, PRKN, PRMT2, PRO2012, PRORP, PRRC1, PTCH2, PYGL,
RAB3B, RAD51D, RAI2, RANBP17, RBM42, RBMS2, RER1, RFNG, RNF10, RNF126P1, RNF17, RNF8, RNH1, RPL23A, RPL24, RPL27, RPL32, RPL37, RPL41, RPL7A, RPS10, RPS12, RPS18, RPS20, RPS23,
RPS27, RPS6KA4, RXRB, S100A7, SCMH1, SEC14L4, SEC61A1, SEMA6A, SETD4, SGSM3, SLC11A2, SLC17A7, SLC22A7, SLC24A1, SLC25A16, SLC30A5, SLC35A3, SLC35B1, SLC37A4, SLC39A9, SLC6A13, SLC8B1, SMAP1, SPX, SRPK1,
SS18L2, SSX3, ST20, STAMBPL1, STK17A, STOML1, STUB1, STX12, TADA3, TBC1D13, TCL6, TDRD3, TECPR2, TEX261, THTPA, TIMM22, TINAGL1, TM9SF2, TMCO1, TMED7, TMOD3, TMPRSS2, TRAK1, TRAPPC3, TRBV10-2,
TRGV5, TRMT5, TSC22D2, TSNAXIP1, TSR3, TUBB3, TYRP1, UBE2NL, UIMC1, UQCR10, USP20, VPS9D1, VSIG10, WAS, WDTC1, WRAP73, XRCC4, YIF1B, YY2, ZBTB22, ZNF205, ZNF35, ZNF484, ZNF764, ZNF783

Gene set: UTS2R knockdown 96h HA1E
